Organism: Mus musculus (genes given as human orthologs)
Source: ChEA3 benchmark signatures
Content: genes that go down after a single transcription factor is knocked out, knocked down or overexpressed (GEO study)

Genes (294):
PSMD4, HSPE1, KRTCAP2, NPM1, SCG5, KLHDC10, IGF2, SSR4, UBXN1, CST3, CAMK2N1, TMSB4X, MED28, SOD2, ATP5F1A, SV2A, ERH, SNRPD2, SNX1, BCAS2, DDX3X, NDUFB8, ZFHX2, C12orf57, CGA,
PSMB2, GDAP1, CHCHD1, UBB, ENPP2, RPN2, RAB5C, RPL37A, SVOP, PGRMC1, SLC25A5, DUSP26, GH1, CHGA, RPS17, LMTK1, VAPA, POMC, GNAS, STIP1, EDF1, SMAP1, FOXQ1, PRKACB, ARMCX3,
H19, COPZ1, CHGB, CCND2, OAZ1, RPL28, GORASP2, NPTN, SLC66A2, TMEM176B, PSMC2, PRNP, CELSR3, RPS3, KIF5C, ACD, POMP, TUBA1A, MAN2A1, POU1F1, FAM131A, NDN, HDAC2, ADPRH, RESP18,
TMEM50A, SPOP, TLE4, H2AC15, HNRNPAB, CHMP4B, MRPS6, SLC2A13, CLDN11, STX1A, CGGBP1, JPT1, RBX1, RANGAP1, BSCL2, SCG3, TMEM59, S100A10, RNASEK, DAZAP2, PSAT1, PSMB4, RPS26, ACADSB, NALF1,
SNRPD3, CD81, PTGES3, SSR2, PRELID1, UQCC2, HNRNPM, FLYWCH2, ANXA5, IDH2, HUWE1, ANKRD10, MAGEE1, NDUFA1, RPL29, DGKK, GNPTG, PTN, CMAS, TMEM130, HACD3, PABPC1, MYT1, GARS1, TIMM17A,
PFDN2, SNRPN, MYL6, CCT8, COPB2, SLC25A3, UFC1, FFAR4, LY6H, NME1, TSPAN2, PSMA3, SERINC1, CTSB, NDUFC2, KDM1A, ARMCX2, DYNLL1, COX17, KPNB1, MRPL52, PDIA3, NDUFS8, GHRHR, DNER,
NDUFB9, TSHB, SEC13, NAP1L5, CDK2AP1, VSTM2L, NEUROD4, NAP1L4, KLHL7, COX6A1, TAX1BP1, TMX4, RHBDL2, TRAPPC2L, PRELID3B, H2BC4, HDC, PREPL, HCFC1, PSMB6, GNB2, FAH, TAB3, HSPD1, NDUFS4,
EMG1, DCN, GLRX5, RPL5, CNTN1, PLA2G12A, OSTC, MRPL20, NNAT, DTX3, LRP11, LMNB1, BBS4, HTATSF1, PPA1, RAP1GAP2, COX5A, ATP5F1C, ZC3H15, DDX39B, FXYD6, PPP3R1, ATP6V0B, RAB27A, ARHGAP44,
TOX3, BEX2, CARTPT, RAP1B, RXRG, ARL8A, H2AC20, MIS18A, THBD, ATP1A1, SELENOK, SEC16A, H1-0, ATP6V0D1, ATP5MG, NUDT11, STMN1, RPL23, BEX3, APLP1, CBFB, TUBB4B, FTH1, H2AC7, GAP43,
PARK7, IGSF1, ROGDI, SYP, BTG1, HSP90B1, SLC25A33, CALM3, ATP5MC1, THYN1, BAG1, SOCS2, R3HDM2, SEC22B, UQCRB, SORL1, FUBP3, SYTL4, HADHB, COX6C, PLD3, TXNDC12, UBL5, RPL36AL, CIBAR2,
USP33, ATP6V1E1, AP3B2, ACOT13, MACROH2A1, ATP6V1B2, PPP1R11, SLC6A6, AHI1, HMGN2, YWHAZ, GATA2, NELFCD, YWHAB, GPRIN1, SPTSSA, KLF9, XIST, GNG10, ARL1, VAMP4, ANAPC16, MRPL17, RBP4, ATP5MF,
GJA1, NR2F1, MRPS18C, ZFAND3, POLR2G, VBP1, ERP29, SEM1, EBPL, SCG2, PRMT1, PKM, H3-3B, PIM3, PAIP2, NDUFS6, CCPG1, PTMA, SRP14

Experiment: INSM1 KO MOUSE GSE46139 CREEDSID GENE 2229 DOWN
